Organism: Homo sapiens
Source: Enrichr library LINCS L1000 Chem Pert Consensus Sigs
Set type: genes differentially expressed after treatment with a drug or compound
Resource: https://maayanlab.cloud/sigcom-lincs/#/Download

Up-regulated or higher (244):
PWP1, SPINK5, EIF1AY, MAD2L1, BCL2A1, CXCL12, CTSG, PAX5, SAXO6, HSPA13, VCAM1, TRIB2, GCH1, NUSAP1, ZIC1, KHK, MAGED1, BCAS3, BEX3, DCLK1, F12, PMEL, SLC25A11, ADGRL2, DNAJA3,
PAPSS2, POLR3G, MRPS30, PLA1A, COG7, FKBP11, F5, BPI, FABP5, WT1, RBP1, TASOR2, PPP2R5C, BOLA1, IGFBP2, HDHD5, NDUFC1, DCT, CAMP, PEG10, KCNN2, RRM2, BASP1, UPB1, TLE4,
RPS4Y1, ARMCX6, SERPINB2, CYFIP2, BEX1, TYW2, OSBPL8, CD8A, COX17, AAMDC, TFF1, ATP8A1, HMGN4, TMEM176A, WWOX, TSPYL5, ACTN1, DEFA4, CEACAM1, TRIOBP, RUNX3, CD36, MEPCE, TFF3, SIX2,
AGTR1, RET, BANK1, CALML3, METTL9, MRPL35, MT1G, RAB38, SOX11, CREM, POP5, FBXO11, PAN2, CDH6, PDGFC, MED13L, EIF3M, ARG1, GNAZ, SMCO4, TMEM176B, GCA, HAL, VRK1, HMGCS1,
CCR7, MAGEA11, PSMD10, PTGER4, PDZK1, CCN3, GOLGA8H, MARCKS, DNASE1L3, PLIN2, FZD7, FSD1, DUT, TSPAN13, MRPS16, GSTA1, SYT1, SNX11, PACSIN2, NDUFS4, IL1RN, GSTA4, NES, PTH2R, TUBA1A,
CRABP2, SIRT3, ME2, TARP, C5AR1, MGAT2, EDNRB, NPTX2, CEACAM8, HIBCH, NFATC3, HEBP1, SLC2A10, SRD5A1, ENPEP, CAPN3, SLC17A3, NOC3L, MT1H, CHGB, TMEM45A, VCPKMT, FXYD3, PLAGL1, FGR,
POLG2, PRAME, DAPK1, GPR65, HMMR, NEO1, TYR, MAMLD1, ZKSCAN7, RNF138, TMSB15A, FKBP1B, RPL26L1, KAZN, CEACAM5, RPL36, PPBP, TCF7L1, PMS1, TYRP1, KIF18B, GAL, TCF4, NETO2, APOM,
MGAM, FBXL7, MEIS1, PTX3, PLSCR4, PCLAF, NKG7, GNPTAB, GPR18, CCL5, G3BP1, SDF2L1, SERPINE2, PBX1, FAM216A, PMPCB, IL11RA, STAP2, IGFBP4, GPM6B, ABCA5, CXCL13, RASGRP1, MCOLN1, SPRR1B,
CAMKK2, GINS1, UGCG, RNF128, GALNT1, NCAM1, HMGCS2, TLK2, ARMCX1, DLK1, KDM5D, HPGD, PPM1B, SOBP, DACH1, PDSS2, FXYD6, CFDP1, LTF, RPL36AL, BCHE, GLS, KLHL23, ARMCX2, MELK,
PLBD1, NDUFB1, SLC27A5, MYB, POLR2L, TOX, GNG12, ERI2, SCGB2A2, SH3BGRL, EAF2, TIMM9, RHOB, TEX30, HSD17B6, SPTSSA, KRT10, CYP4F3, SLC37A4

Down-regulated or lower (247):
HSPB8, KRT7, COL6A2, MMD, CPM, ST14, PIEZO1, SLCO3A1, CIAO3, LAMB1, VAMP8, VCL, FLRT2, MYOF, TF, PRNP, CAV2, AHNAK2, SST, ANXA1, VLDLR, BMP2, CAP2, ST6GAL1, NUP85,
LOXL2, KRT81, TBC1D9, NUPR1, AREG, LIMCH1, LPAR6, RDX, EFNA1, GSR, CCN1, GPRC5A, INSIG1, PARVA, TGIF1, TALDO1, TBL1XR1, FTH1, CEMIP, IFRD2, BSG, FYCO1, ACLY, ATF3, CYBB,
ATP9A, NUTF2, GBP2, UPP1, FXYD5, CX3CR1, CAPG, NIPAL3, DEPP1, PRRG1, NDRG1, IFI6, PLEC, SERPINA1, SLC7A5, PLAU, SEMA3C, CNN3, MUC16, NLGN4X, DEPTOR, TRAM1, ARHGAP32, STT3A, RBM39,
IPO13, GABRE, CSGALNACT1, PDGFRA, PMEPA1, YTHDF1, CAVIN1, USP9X, WFDC2, DHRS3, TNNC1, ELF1, KLK10, LAMB3, GPNMB, GNG11, ADIRF, CAPN2, MKNK1, AP1S1, PCSK5, SLC34A2, FN1, AP2B1, CCDC92,
E2F2, PSAP, SRC, THBS2, SLC35F2, GAS6, NLRP2, AKR1C2, SLC43A3, PALLD, CTSB, LITAF, VPS37B, CASP10, GDF3, LTBP2, MMP3, MMP7, ST3GAL1, SLC20A1, SCD, IGFBP6, AK1, AXL, NNMT,
MDFIC, ABCA8, SNX13, ADAMTS1, IKBKE, BPGM, GLT8D2, PDGFRL, PCDH9, SLC39A8, RIN2, KYNU, PAEP, CCK, MTUS1, ABCG2, SAT1, ID3, BTG2, DLX5, FOSB, FZD5, BCAT1, CTSZ, C3,
COL5A1, SPP1, MAFB, BIK, DSG2, DVL3, SMOX, S100A10, ID1, WNT5A, RCBTB2, ITGA6, AMOTL2, KRT18, TSPAN5, NRP1, CASP4, TMC5, FOLR1, PFKFB3, EIF2S3, AKR1C1, THBS4, AMIGO2, IL18,
LPIN1, FADS3, PDZK1IP1, OSMR, OSBPL3, SERINC5, ELF3, GABARAPL1, HSPA8, PKIA, CDC42SE1, UBE2H, RUNX1, SGMS1, MME, NAT1, COL15A1, TGFBI, SLC7A11, CHAC1, RIPK4, SMC1A, ITM2A, ZNF365, SOX9,
HERPUD1, CD99, KRT19, CCL20, PLLP, ZNF586, PLS3, SCPEP1, HMOX1, ITPR3, IL1R1, GDE1, SIK1, TKT, SLC1A5, ASPH, SFRP4, MBOAT7, FNDC3B, MET, FILIP1L, RTN3, F3, TMBIM1, RNASET2,
WNK1, STUB1, CFI, ZNF217, KLK6, NKX2-1, LARP6, TPM4, XPO7, TNFRSF10B, LCN2, TCEA1, ITGB4, CALM3, AKR1C3, SC5D, COL9A3, SRPX2, EIF5A, EMP3, UBA6, CAV1

Set: Synephrine
